Set: FOXA2 Endodermal knockdown GSE44875
Species: Homo sapiens
Database: Enrichr library RNA-Seq Disease Gene and Drug Signatures from GEO
Study: GSE44875
Set type: genes differentially expressed between conditions of a GEO RNA-seq study
Resource: http://www.ncbi.nlm.nih.gov/geo/

Up-regulated or higher (496):
SLC2A1 TPM1 SKP2 KPNA2 CRMP1 NASP LBR TP53 PDGFB RPS3A UGP2 RPLP1 APP DRAXIN RPL14 DHX9 P2RY1 POLR3G HMGCS1 SET L1TD1 RPS24 PTGFRN DDAH1 PAICS
MT-CO3 RPS9 CANX HEG1 FLNC RBPMS EOMES RCC2 YBX1 RANBP1 H2AZ1 HSPE1 MSMO1 ROBO1 RRM2 FAT1 PTPRZ1 MYL9 MTHFD2 SPRY4 NOP56 MMP2 SP5 IGFBP7 VIM
LAMC1 NTS ABLIM1 ANXA1 PRDX3 RET EIF4A1 HSPD1 KIRREL1 TNFRSF10B SFRP2 RSL1D1 SLC39A10 CHAF1A SLC38A2 GABRB3 ANP32E SACS GABRP PRKDC FLT1 EIF2S3 MCAM SLC7A5 TUBB2B
PFN1 RPS16 LRAT ITM2B FGF2 FUS GCC2 RPS27L RAP1GAP2 AHCY CCND1 RAB31 ANO6 COL11A1 CAVIN1 RPS2 FADS2 CENPE XPOT RPL6 GALNT7 ASNS SLIT2 WDR1 EIF3C
CYFIP2 SFPQ CCT3 BCLAF1 YBX3 SLC38A1 APCDD1 TPM2 RACK1 SERBP1 RPS17 PA2G4 MIXL1 PRNP GAPDH RPL37 YES1 EEF1G RPS23 JAK1 MAP1B SLC7A1 RPL7 FKBP14 ANOS1
RPL13A IL17RD TNPO1 FDFT1 GPC4 RPS14 PTPRG ENC1 TSKU PPP1R3B PHC1 EIF5A BZW1 TOP2A DIPK2A RYR2 CSRP1 RPL17 HMGCR SAMD4A HNRNPM LRRK1 ERBB2 CCN1 FAT3
TPX2 CD9 CNTNAP2 IDI1 MCM7 MYH9 CASP3 ADD2 BUB1B CAPRIN2 RPL21 LPP EIF4G1 RPL4 AK4 PTP4A1 ENO1 PSAT1 EIF3A ETV5 DLG5 ADAMTS1 ITGAV DUSP6 CDH11
CXXC5 MT-ND1 RPL15 KITLG HK1 MYC TPT1 MT-ND2 POU5F1 NME1 RPS27A DAB2 NANOG PCNA SLC4A7 VCL ACTB EOGT SEC61A1 DACT1 SRSF2 ITGB1 CLIC4 ITPR2 SERPINE2
TFPI2 CYP51A1 ZYX CTD-2311M21 RRM2B PEA15 LRRC8A NOLC1 TSR1 SNRPN DKK4 CENPF ANXA5 DHFR TYMS CCT7 IGFBP2 HNRNPA1 ATXN3 RPL9 COL12A1 FABP5 RBM47 NUCLEOLIN VARS1
ARRB1 HSP90AB1 LRPPRC SCGB3A2 PDIA4 RPL10A RRAS2 GAL NCAPG RAI14 CARD11 SPP1 SHMT2 SRSF1 TENM4 SIPA1L2 DEK DKC1 LRP8 OLFML3 RPL13 C1QBP CCT5 CORO2A NARS1
SUPT16H MT-CYB COL18A1 SPARC GNL3 CDC6 MFAP3L RPLP0 TNC CADM1 ACSL3 EDIL3 TUBA1A LOXL2 NANOGP8 LIMS1 HK2 PALM2AKAP2 TNIK PLS3 UBA2 DSE EEF2 TMSB4X AKAP12
IARS1 RPS20 MACF1 HMGB1 HHLA1 RPS4X RPS10 ADGRL2 RPL8 RPS12 HNRNPK NUP153 MAN2A1 MCM4 CCN2 CRISPLD1 BCAT1 WEE1 EIF1AX SVIL DCLK1 PGAM1 PHLDB2 H3-3A NRK
MTRNR2L12 GFPT2 NETO2 RPL23A THY1 SLC1A5 GPM6B SORBS1 RASGRF2 SCD MDN1 SLC25A5 GULP1 IRF2BPL RPS3 NRP2 YARS1 GLS RIF1 FSTL1 CTSC ATF4 EMILIN2 TXNDC5 MT-ATP6
ACTN1 GNB4 RPS18 IER3 AP2M1 SLC39A8 HMCN1 RPL26 ALDOA MATR3 RPSA TPM4 PGK1 TKT ZNF146 TUBB6 SMARCC1 NOP58 NUDT15 DTNA RPL3 PROM1 RPL27 PTPN11 RPL32
HSPA9 LDLR NES GALNT2 RPL41 VAT1L GART LMNB1 GALNT1 MTHFD1 DTWD2 RAPH1 NAP1L1 PNP RPS8 LDHA RBM3 NEFM PDIA3 ADSS2 TENM3 PRKD3 RPS15A BMPR1A MAT2A
CLU USP44 JARID2 PXN TFRC RAC1 TAGLN RPL39 SQLE TARS1 DDX21 CALD1 MTATP6P1 CYCS SC5D CAV1 STAT3 THBS1 PABPC1 PDK1 RPL31 AP1S2 PTMA RPS6 STAG2
PLEKHA8 MEIS3 NCKAP1 CUL1 DAB1 PCDH10 SRSF3 MPRIP PGD MARS1 C13orf42 RPS5 MDM2 HSP90AA1 ETV4 IRS1 RPL10 EEF1B2 SDC2 SHROOM3 PHLDA1 PGRMC1 DNMT3B ACTG2 SPATS2L
DPYSL2 HSPA8 MT-CO2 LARS1 EI24 MT-ND5 RPL34 ZNF770 GABRB2 RPL37A ASCC3 AEN SPON1 HNRNPH1 VASH2 TRIO CPT1A RPL12 RPL11 LSS FDPS GLUD1 NPM1 GARS1 NUDT21
VCAN RPL23 TUBB2A SERPINE1 AMD1 ACTN4 PPIA MCL1 NLGN4X RPS7 TJP2 SLC16A1 FLNA HNRNPD EIF3B RANGAP1 DPPA4 RHOB HNRNPAB GCNT4 APEX1 CSE1L COTL1 IPO7 CCND2
RPS19 HMGA1 B3GNT7 RPL5 LDHB SEPHS1 TRAM2 CHST2 INPP5F AZIN1 SEMA6A GLIPR1 PDGFA IDH1 ACAT2 PHGDH PTGES3 PDZD4 KPNB1 SYNCRIP CDK14

Down-regulated or lower (498):
ABCC4, AC010970, ACOX3, ACTG1, ACTR2, ADAM19, ADAR, ADD1, ADH5, AFDN, AFF4, AGL, AGPS, AHNAK, AIDA, AKAP13, AKAP8L, ALAD, ALPK3, AMOTL1, ANGPT2, ANP32A, ANXA6, AP1M2, APLP2,
APOE, ARF1, ARF5, ARHGAP28, ARHGAP42, ARHGEF2, ARL4D, ARPC2, ASAP3, ASH2L, ATF7IP, ATP1A1, ATP2B1, ATP2B4, ATP5F1A, ATP8A1, ATXN7L3, ATXN7L3B, B3GNT5, B4GALT1, B4GALT4, BAG6, BAZ2A, BCR, BEX3,
BMP2, BMPR2, BTBD2, BTBD3, BTG2, CACNA1H, CALM3, CAMK2D, CAMKK2, CAPN1, CAPNS1, CARHSP1, CASK, CBL, CBR1, CBS, CBX1, CBX5, CCKBR, CCNG1, CCNI, CD48, CD63, CDC42, CDC42EP4,
CDH1, CDH2, CDH3, CDK16, CDK6, CELF1, CER1, CERS6, CFLAR, CGNL1, CHD3, CKB, CLDN7, CLMP, CLTC, CMTM4, CNDP2, CNOT1, COL1A2, COL4A1, COL4A2, COL4A5, COL4A6, COL5A2, COL6A1,
COL6A2, COL9A2, COL9A3, COLEC12, COPB2, CPE, CPNE1, CPNE3, CPSF1, CRABP2, CRIPTO, CTNNA1, CTNNB1, CTNND1, CTSB, CTSV, CWC27, CXCR4, CYP26A1, DAG1, DBN1, DCAF5, DCAF7, DCPH1, DDX17,
DIO3, DLC1, DMKN, DNAJC15, DPYSL3, DSP, DUSP4, DYNC1H1, DYNC1I2, EFCAB14, EFHD2, EHHADH, EIF4B, EIF4G2, EIF4H, ENAH, EPB41, EPCAM, EPSTI1, ERBB4, ERRFI1, ESRP1, ETS1, F11R, FAM157A,
FAM184A, FARP1, FBLN1, FBN2, FBN3, FGF17, FKBP8, FLNB, FLOT1, FLOT2, FN1, FOXA2, FOXH1, FRAS1, FSCN1, FTH1, FTL, FUT8, FZD4, FZD5, FZD7, GAB2, GABARAPL1, GALNT17, GANAB,
GATA4, GATA6, GDI1, GFPT1, GJA1, GLUL, GNAI2, GNAL, GNAS, GNB1, GNB2, GOLGB1, GPC1, GPR107, GRB10, GREB1, GRSF1, GSE1, GSTP1, GTF2I, GTF2IP1, GTF2IP4, H1-0, H3-3B, HACD3,
HAS2, HDAC1, HDAC2, HDGF, HELLS, HIF1A, HIPK2, HMGA2, HMGN1, HNRNPA2B1, HS6ST1, HSD17B4, HSP90B1, HSPA1A, HSPG2, HUWE1, IFITM3, IGF2BP2, IGF2BP3, IGFBP5, INPP4A, INPPL1, IQGAP1, IST1, ITGA5,
ITGB5, IVNS1ABP, IWS1, JCAD, JUP, KCNG1, KCNK12, KDM5B, KIAA1191, KIF1B, KIT, KLF6, KLF8, KRAS, KRT18, KRT19, KRT8, KTN1, LAMA1, LAMB1, LANCL1, LAPTM4A, LAPTM4B, LARP7, LEFTY1,
LEFTY2, LHFPL2, LIFR, LIN28A, LPGAT1, LRATD2, LRBA, LRIG1, LRIG3, LRRN1, LTBP1, MACROH2A2, MAGED1, MAGED2, MANEA, MAP4, MARCKS, MAVS, MCC, MCF2L2, MDH1, MDK, ME2, MED13L, MEGF6,
MEX3A, MFAP4, MFGE8, MFHAS1, MGAT5, MGST2, MID1IP1, MKRN1, MLEC, MLYCD, MMP14, MORF4L1, MRC2, MRPS6, MSH6, MSN, MT-CO1, MT-ND4, MTCH1, MYADM, MYCT1, MYH10, MYO10, MYO1B, MYO6,
MYOF, NAMPT, NCOA4, NDFIP1, NDRG4, NFKBIA, NHERF1, NIPSNAP1, NISCH, NLGN2, NME4, NMU, NOTCH3, NPC2, NPEPPS, NR6A1, NREP, NSD1, NSD2, NTN1, NUAK1, NUDT4, NXN, OGA, OGT,
OTX2, P3H2, PALM, PAPSS1, PATJ, PBX2, PCBP1, PCBP2, PCYOX1, PDE10A, PDIA6, PDLIM1, PEG10, PELI1, PFKL, PFN2, PGAP1, PGGHG, PGM1, PHACTR2, PITX2, PKM, PKP2, PLCG1, PLXNA1,
PLXNA2, PNISR, PODXL, PORCN, PPDPF, PPFIBP2, PRDM1, PRDX1, PRDX2, PRDX5, PRKCSH, PRPF40A, PRR14L, PRRC2A, PRRC2B, PRSS8, PRXL2A, PSAP, PSIP1, PSME4, PTGR1, PTMS, PTPRF, PTPRS, PXDN,
RAB17, RAB3B, RAD21, RAD50, RBBP7, RBFOX2, RCAN3, RDX, RHOBTB3, RHPN2, RNF125, RNF152, RNF213, RNF8, ROR2, RPRM, RRBP1, S100A10, S100A13, SAE1, SALL1, SALL4, SDC3, SDCBP, SDHC,
SELENON, SEMA3E, SEMA5A, SERINC5, SERPINB9, SERPINH1, SETD5, SF3B1, SFRP1, SH3PXD2B, SLC25A13, SLC25A29, SLC35A3, SLC44A1, SLC44A2, SLC5A3, SMARCA4, SMARCA5, SND1, SNRNP70, SOX12, SOX17, SPINT2, SPRING1, SREK1IP1,
SRRM1, SRRM2, SSBP3, STAT1, STC1, STMN1, STX3, SUGP2, SULF2, TBC1D5, TBCD, TBL1XR1, TCEAL9, TCF3, TCTN3, TDRD7, TEAD2, TFG, TLE5, TMBIM6, TMEM123, TMEM135, TMEM150C, TMEM63A, TMSB10,
TNRC18, TP53I11, TPI1, TPM3, TRIM2, TRO, TTC3, TUBA1C, TUBB, TUBB3, TUT4, TYRO3, UBA1, UBB, UBC, UQCRC1, USP11, USP22, UTRN, VANGL2, VASP, VAT1, VCP, VDAC2, VEGFA,
VRTN, VWA5A, VWF, WASF2, WDFY1, WDR11, WLS, WNK1, WSB1, XPO1, YAP1, YWHAE, YWHAG, YWHAZ, ZIC3, ZMYM2, ZMYM3, ZNF121, ZNF217, ZNF395, ZNF571, ZNF608, ZNF609
